# BRD-K47170544

Organism: Homo sapiens
Source: Harmonizome dataset LINCS L1000 CMAP Chemical Perturbation Consensus Signatures
Set type: small molecule perturbation
Association: gene-small molecule associations by differential expression of gene following small molecule perturbation
Measurement: gene expression by L1000 assay

Increased expression (292):
ADGRA3, MSRA, ENOSF1, IFNB1, ZNF835, FRAS1, SQOR, TEX10, ZER1, MAGEH1, BBOX1, CADPS2, SLC13A3, SLC35D2, SYNDIG1, OLIG2, AMFR, ZNF816, CAPN3, SLC2A9, B4GALNT1, ZNF507, FARP1, MDM2, VPS9D1,
TREML2, FLRT1, GFRA4, ARL2BP, DPP6, RASAL1, ARHGDIG, DENND2D, NCAN, HSPA2, LMO2, RBBP8, CDH3, RFPL3, SFRP1, TRIM66, GDPD3, SLC4A4, KRTAP5-8, TTC22, LRRN2, DHDDS, HRK, ELANE, ASRGL1,
ELOVL1, FAM149A, PRY, CEP170B, FCAR, TMEM50A, USP14, KCNE4, CPM, ZNF629, FMO1, AQP2, NOTCH4, CEBPE, PRRG4, SCD5, PTGS1, MOXD1, EGLN1, ETV5, KRT83, KLK6, GNB5, CLN8, OLA1,
PTGER3, TSPO2, IFNA7, DGKG, OMG, ADGRL3, FANCI, NCR2, ANKRD11, TRAPPC9, IFIT2, RRH, SLC22A6, CRYAA, ACVR2B-AS1, KCNJ5, GJC2, TMEM63A, SLITRK2, SYF2, VDAC1, PAMR1, MEFV, ZNF3, GLB1L2,
PDE4B, THBD, HAO2, MYO16, KLF6, DOK5, TP53TG1, ADGRL2, NPHS2, ENDOU, GNAZ, GPRC5D, VAV3, BAZ1A, STC1, ASIC4, SLC22A14, UMOD, GCLC, ZBTB24, SLC5A2, PCDHA3, CLCA4, CACNG3, SCNN1B,
CA7, DNAJA4, NLRX1, BCL2L2, SLBP, MEIS2, DNAAF1, PTPRO, RNASET2, TTYH1, DRC4, TREM2, GPR132, KBTBD11, OPHN1, AFF2, PFKFB4, KIR3DL1, ATP8B4, SERPINB10, INPP5D, RASL10A, PTGDR2, CRYZ, SLC25A5,
IL1R2, KCNE2, ARHGEF38, DNAAF8, SLC8A2, EPCAM, TCTN2, S100G, CAMKV, RNF128, PCDH17, KDM4B, CPEB1, KIF25, SHC3, ADAP1, GRM2, SLCO2B1, LSAMP, DCAF7, ZNF280A, PPIC, PRR34, IPPK, IFT57,
RNF138, SLC17A7, SLC5A5, GPRIN2, DHRS9, PSME3IP1, DNAH6, LSR, CMTM6, OR7A5, RPRD1A, CCDC33, IFNA17, A2M, PTPRN2, LRIG1, MS4A3, CFL1, CADM3-AS1, METTL9, GLYAT, GAD2, VILL, CHRNA2, CLDN17,
APOL5, BFAR, DHRS2, FAM90A1, CDC14B, PKLR, PAK6, HS3ST2, FHIT, MME, RASGRP2, IFFO1, ALOX12, MAGT1, PCDHGA9, HMBS, TPSG1, PGBD5, PLLP, PGR, PCDH7, COQ10B, GLRX, PTAFR, ADSS2,
SEMA6D, WWC1, SLC22A13, CYP4F3, HDAC11, ENTREP1, PRTN3, LMTK2, CES3, ADPRH, WWOX, TACSTD2, SLC27A6, GPR37, GATM, NHERF4, SRI, GMCL1, SH3YL1, TGIF1, RAB33A, ANXA3, SERPINB2, BARX1, CLUHP3,
DEF8, GLA, ITIH4, ACVR2B, LRP2, NFE2, DEFB1, FPR3, CDH22, MOB3B, LAD1, TGFBR3, MAFG, SLC16A6, PTH1R, OBSCN, DRD5, GJB5, WASHC4, ASF1A, CLDN10, PNMT, SLC2A1, STRN, DYRK4,
PPP1R9A, PNMA8A, SLC12A3, SLC24A2, MAPK10, SLC24A3, KIR2DL1, RHPN1-AS1, A4GNT, USP2, CDH1, MAPT, PHYHIP, KIFC3, RGCC, FAM107A, SPP1

Decreased expression (307):
NIN, ZNF232, HMGN5, GLT8D1, EDIL3, HOXC13, MSX2, IL3, GLP2R, SERTAD3, MMRN1, PAGE1, CCDC88C, NPVF, AICDA, FOXD2, GID4, CYP3A4, IL2, MAF, UQCRC1, NDUFS2, IL17A, DNAJC28, LUC7L3,
DUSP2, TCP11L1, CNOT9, IL32, MARCKSL1, ECH1, MYLK3, RUNX2, GBP2, LMO1, PSORS1C1, VGLL3, CDKN2B, FGF12, NR2C2, AGMAT, HLTF, ZNF668, RSAD1, IL4, SEMA3D, RGS3, TNFAIP1, PARVB, CD1D,
UBE3B, KRTAP1-1, HRC, MYO1D, SCCPDH, DNASE1L1, ERAL1, LEPR, HTRA2, MIA2, LRRC2, MROH9, ASB9, WRN, NDUFAF5, SCAPER, MORC1, IFI35, EPHA7, IL27RA, RAD17, FYCO1, GRAMD2B, KDM4D, OR3A2,
EEF1A2, PCDHA2, IRX5, H2BC14, MPRIP, RPH3AL, MTRF1L, ZNF214, NCBP2, RBCK1, GPR176, ONECUT2, ZDHHC3, TAF7L, KPTN, CFP, SLC25A31, CDO1, CFTR, LDHAL6B, ASCC3, PPIP5K1, HES2, SYNCRIP, COL8A1,
PTPN21, RAD21L1, GBP1, SLITRK5, COL19A1, GCM2, BBS7, SLC22A3, BACE2, INTS8, DHFRP3, ZNF41, ITGB3, HNRNPA2B1, PMCH, CETN3, PRMT8, REEP1, PLCB4, SNHG14, NBR1, SFXN3, TFAP2B, TXNL4B, GPRC5C,
SAC3D1, CD3G, MAGEA1, PSMC5, NACA2, STX10, DCAF1, FXR2, ANTXR1, PRAF2, ASXL1, SEC14L4, FSTL3, RASA1, ZNF81, SEMG2, PCYT1A, ITSN1, NAALAD2, H2BC15, ZNF471, NEU2, OTUD7B, SULT2A1, MTTP,
ATP6V0A4, CBX1, TTLL1, FEZ2, BIRC5, SAP30L, TRIM3, GNGT1, PRKCA, HERC4, ZNF197, CDC42EP3, ACADL, NCAPG, LRAT, ADA, BRDT, AFAP1, TNFRSF9, PDE5A, ADAM12, LTA, IL15, CCDC106, COL4A2,
SPTAN1, CACNA2D1, NHERF2, EXTL1, UBE2D4, ADAM2, NONO, DESI1, PITX2, GRM8, ATP6AP1, SART3, SAGE1, UPF2, MAGEA3, CFAP68, JUNB, SPICE1, ZNF813, GNRH1, ARID4B, GGPS1, TFPT, TM4SF20, IMPG1,
SPATA20, PMCHL1, VAMP5, RNF220, GUCY2C, TAS2R9, LRCH1, CCDC28B, ARL15, MAGEA11, NAGA, PLOD1, EIF4G2, ELF2, LZTS1, LIN37, TRAF1, CADM4, MINDY2, CMKLR1, UBP1, TNP1, TAS2R10, FBXO7, HCFC2,
DNPEP, MARCHF6, FAM168A, ASMT, ADAM7, MAVS, DCAF8, MN1, STK25, SCN4A, IL10, LINC00588, CXCL9, ACTL7B, MAPRE3, CHST15, SOCS3, SRSF4, CLPB, IL9, FAM50A, HNRNPM, HIGD2A, FOXN3, BMP6,
RAB33B, RNF32, METTL16, TRMT44, GALNT10, ODAM, PTPRA, EMC6, COBLL1, LCK, COL5A1, SLC4A1AP, IQSEC1, HMG20A, ZNF37BP, CEP112, GBF1, SMARCAL1, ARPC4, NR1H3, SLC12A2, ANKRD36BP2, BPNT1, SULF1, KLHL20,
SMAD6, DTYMK, WDR33, ZNF407, DDC, GNPDA1, ARHGEF26, FBXO28, AGBL3, IFITM2, SLC25A16, DDX41, PNISR, PLXNA3, GNRHR, ZNF532, MYO9B, CBS, FXR1, USP48, PKD2L2, ATP9A, NKX3-1, SLC9D1, SAE1,
DNASE2, NOL10, HTR7, RFPL1, MAGEA12, ZBTB6, WDR1
